# propidium iodide

Organism: Homo sapiens
Source: DSigDB
Evidence: expression signature from Connectivity Map microarrays

Down in HL60 cells (3):
- PHF2 (PHD finger protein 2)
- SLC16A3 (solute carrier family 16 member 3)
- DMP1 (dentin matrix acidic phosphoprotein 1)

Up in HL60 cells (1):
- PTBP2 (polypyrimidine tract binding protein 2)
